Gene list: STK36
Species: Homo sapiens
Database: Enrichr library LINCS L1000 CRISPR KO Consensus Sigs
Set type: genes differentially expressed after knockdown, knockout, mutation or overexpression of the named gene
Resource: https://maayanlab.cloud/sigcom-lincs/#/Download

Up-regulated or higher (242):
ABCA8, ACP5, ACVR2A, ADH1B, ADIPOQ, ADM, AIM2, AK1, AKAP10, AKR1C2, AKR1C3, AMOTL2, APLP2, AQP1, AQP8, ARMCX1, ARMCX3, ASNS, ATF3, ATF7IP, ATP10A, ATP6V1C1, ATP7A, BBX, BEX4,
BHLHE41, CA2, CA4, CACNA1A, CADM1, CAPN3, CBFA2T3, CCL8, CCN3, CCNL1, CD36, CD55, CDKN1A, CDKN2AIP, CHAC1, CHGB, CHI3L2, CHIC2, CITED2, CKS2, CLCA4, CLCN3, CLEC3B, COL11A1, COQ10B,
CPB1, CRABP1, CRYAB, CTSA, CTSE, CTSS, CXCL10, CYP4B1, DAAM2, DDX24, DEPP1, DEPTOR, DHDDS, DIP2A, DNAJA3, DNAJB1, DSC2, DSTN, DUSP2, DUSP5, EGR1, EGR2, EIF5, ELF5, EMC3,
ENPP1, ESRP1, EXOC1, FABP4, FAM117A, FBXW12, FCER1A, FKBP1B, FMO2, FOSB, FOSL2, FRYL, GADD45A, GALNT1, GALNT12, GLS, GNAS, GRN, GSK3B, GUCY1A1, HERC6, HK2, HLA-A, HLA-C, HLA-DQA1,
HLA-F, HLA-G, HMGN3, HMOX1, HOXD1, HSD17B11, HSD17B2, HSPA1A, HSPA6, IFI27, IFI44L, IFIT1, IL13RA2, IL6R, ISG15, KDELR3, KHNYN, KLF4, KLF6, KLF9, KRAS, KRT19, LEP, LMBRD1, LRP2,
LSP1, LTF, LUM, LY96, MAN2A1, MAP1LC3B, MAP7, MAPK6, MBOAT7, MBP, MCL1, MCOLN1, MFAP5, MLLT3, MNDA, MOSPD1, MRPS30, MS4A12, MSH2, MX1, NAA15, NBPF10, NEU1, NKX2-1, NPC1,
NR4A1, NR4A2, NR4A3, NRIP3, NTRK2, OXR1, OXSR1, P4HA2, PCNA, PDP1, PERP, PFN2, PGRMC2, PHACTR2, PHIP, PHYH, PIK3R4, PLA2G4A, PLAAT3, PLEKHB1, PLEKHM1, PLIN1, PLIN2, PPFIBP2, PPIF,
PPP1R15A, PPP2R5E, PROM1, PTER, PTGER4, RAB7A, RABGAP1L, RAD23B, RANBP2, RASA4, RBP4, REEP5, RGS1, RHOBTB3, RNASE1, RNF6, ROPN1B, RSAD2, SCARB2, SELENBP1, SFTPB, SH3BGRL3, SIK1, SLC16A6, SLC20A1,
SLC26A2, SLC38A2, SMPDL3A, SPINK2, SS18, ST18, STAM, STC2, STMN2, STX3, STX7, TALDO1, TCTA, TENT5A, TEX10, TFEC, TIPARP, TLK2, TMEM140, TPD52L1, TRAPPC3, TSPAN13, TUFT1, TXNDC9, UCP2,
UFD1, UGP2, UTP3, VGLL4, VLDLR, VTCN1, WSB1, XYLT1, YWHAH, ZBTB38, ZBTB43, ZEB2, ZFAND5, ZNF117, ZNF160, ZNF43, ZNF85

Down-regulated or lower (246):
ACTA2, ACTG2, ADGRG2, ADORA2B, AEBP1, AGR2, AKAP12, AKR1B10, ALCAM, ALDH1A2, ALDH1A3, ALDH9A1, ALDOB, ANP32E, ANXA6, APOC2, ARHGAP29, ASRGL1, ATG3, ATP5F1D, ATXN1, BCHE, BGN, BIRC5, BPHL,
C1R, C7, CAB39, CADPS2, CALB1, CAMK2N1, CANT1, CAV1, CAV2, CCL20, CCL21, CCNB2, CD93, CDC42EP3, CDK14, CHODL, CHST15, CIAPIN1, CLEC11A, CLPX, CNN1, CNN3, COL15A1, COL18A1, COL1A1,
COL1A2, COL3A1, COL4A1, COL5A1, COL5A2, COL6A1, COL6A2, COL6A3, COL9A3, CRISPLD2, CRYBG1, CSGALNACT1, CSPG5, CTDSPL, CXCL1, CXCL3, CYP4F3, DCHS1, DCXR, DEGS1, DES, DKK3, DLK1, DNAJB6, DNPH1,
DPEP1, EFEMP1, EIF4EBP1, ELK3, ELOVL2, EMILIN1, ENOPH1, EPHB2, F2R, F3, FABP1, FADS1, FERMT2, FGFBP1, FGFR3, FJX1, FKBP9, FLNA, FRAT2, FST, FSTL1, FXYD6, GAS1, GMDS, GNA11,
GPX2, GRAMD1C, GREM1, HAL, HDAC4, HMGCS1, HTRA1, ID3, ID4, IDH2, IGFBP2, IGFBP5, IL1RAP, IMPDH2, KCTD12, KCTD3, KLK10, KLK2, KLK3, KLK8, LCN2, LGALS1, LGR4, LMO4, LOXL2,
LPP, LRP4, LSM7, LTBP1, LTBP3, LUC7L3, LYPD1, MAGEA6, MDK, MECOM, MEIS1, MEIS2, MGP, MMP12, MMP9, MOXD1, MRPL12, MSLN, MSMB, MT1H, MT1HL1, MUC16, NACC2, NAT1, NCAPD2,
NDRG1, NELL2, NFIB, NID1, NKX3-1, NLGN4X, NME3, NME4, NPTX2, NQO2, NR2F1, NR2F2, NRP1, NT5E, NTS, NUDT11, NUP85, NUSAP1, OLFM4, PAH, PBX1, PDGFA, PDGFRA, PDPN, PDZD2,
PEG3, PGAM1, PI3, PIPOX, PITPNC1, PLAT, PLK1, PLLP, PODXL, PRKCA, PSAT1, PTGER3, PTMS, PWP1, PXMP2, RAI14, RAMP1, RARRES1, REX1BD, ROBO1, RPS6KA2, S100A7, S100A9, S100P, SAMD4A,
SCML1, SCNN1A, SDC1, SDC3, SERPINB3, SERPINB4, SERPINB6, SERPINE2, SERPINF1, SFRP1, SLC16A5, SLC6A1, SLC6A14, SLCO1B3, SLPI, SMTN, SNCA, SOBP, SORBS1, SORBS3, SORD, SPARC, SPARCL1, SRGN, ST6GAL1,
STAR, STEAP1, STON1, SUB1, SUCLG2, SYT1, TGFB1I1, TGM2, THY1, TIMM17B, TMC5, TNC, TNNT1, TOM1L1, TRIB2, TRPM4, TSPAN8, VKORC1, WNT5A, WWTR1, ZNF185
